# KIN001-270

Organism: Homo sapiens
Source: Enrichr library LINCS L1000 Chem Pert Consensus Sigs
Set type: genes differentially expressed after treatment with a drug or compound
Resource: https://maayanlab.cloud/sigcom-lincs/#/Download

Up-regulated or higher (249):
AHSG, FKBP14, SSX2IP, ARHGDIB, RABEPK, GPD1L, IL1RN, P2RY2, GATA3, BCL2A1, S100A9, ALG8, CD59, AGT, LMNB1, PTX3, ZNF266, PIP, KIF20A, CALD1, ANPEP, PAICS, SNRPD1, CCL20, MREG,
AK4, KRT13, S100A7, FERMT1, LAPTM4B, TENM4, CLNS1A, AZIN1, PCK1, PSMB3, AHCY, PECR, UBR7, FAH, SNX11, IGFBP2, LSM2, FGFBP1, LYPLA1, LMO4, APOM, HSP90AA1, PARP2, MLF1, PGAM1,
SRC, UTP14A, IFRD2, DCT, CYP51A1, FBXW2, SERPINB2, NDC1, VIL1, AR, LTF, TATDN2, MAB21L2, FABP1, YME1L1, PITX1, FOSL1, TUBB6, ACSL3, CD83, DSP, EIF5, MTTP, SPARCL1, ACTN1,
ATP6V0E2, MMD, MMP9, CXADR, CHPT1, PXMP4, LRIG1, ENG, CDC20, DRC9, PRRG4, NEBL, HSPA5, MMP12, NAT1, FAM162A, RPL35, RAD23B, PDIA3, LGR5, RNF167, TPX2, TPD52, TUBB4B, PSMD10,
HAT1, PTTG1, APOC2, KRT20, UBE2E3, CHL1, PLAT, SCML1, MMP10, AFP, MRPS10, EED, FCGBP, FJX1, RANBP1, ATP5MC1, PNP, RUBCNL, PEA15, AUTS2, SCGB2A2, SDC2, MRPL42, RIN2, CXCL3,
POSTN, PLOD2, DHCR7, TEX30, CFB, SDF2L1, MSMO1, HMGB2, ANP32E, IL1B, PRKAR2B, A1CF, TSR1, GPATCH8, DIRAS3, UBE2C, ARPP19, CALML4, S100A14, PI3, STAP2, HMGCS1, TNIK, SORD, TREM1,
CXCL8, NOP56, POLE3, ZBTB18, RAB14, EHF, SEC14L2, NOLC1, PSMB7, EIF4A3, NCBP2, XRCC5, MRPS16, TCL1A, GALNT1, NXT1, CSTA, PLPBP, SNRPB, AKAP12, SCG2, TMX4, POFUT1, SERPINE2, PLAUR,
BIRC5, TNFAIP3, SIX2, TOX3, FKBP10, GFAP, F3, RUVBL2, LPL, MAP4K4, SERPINF1, PSMF1, PAK1IP1, C1QBP, BOP1, CGGBP1, NQO1, RFC4, NSMF, TMEM176A, PDSS1, PCNA, BSPRY, SEPHS1, RRP12,
REG3A, S100A2, PLEK2, ROBO1, PRPF4, CXCL1, CHD7, TFRC, SCD, TYR, NME1, IGLL1, ID3, ELAVL1, PMEL, MGAM, PRPF19, FABP5, DNM1L, NUSAP1, TYRP1, VBP1, ZNF91, GMDS, ABCG2,
GAL, APOA2, DEFA6, PFN2, REG1A, GNA13, SET, SORL1, APOB, TNC, FADS2, SPATS2L, BPHL, EREG, PAK1, LOX, GLUL, LRRC59, JPT1, CAMK2N1, EIF4G1, AQP9, TUBB2A, ADCY2

Down-regulated or lower (243):
FBXL5, IFITM1, YPEL5, MAGEH1, NPAS2, MLLT3, LDB2, LUM, TUFT1, TRIM8, IPO13, RASA4, RAB40B, MAPKAPK2, AQP1, SIK1, CD96, CACNA2D2, STAT6, USO1, EGFL6, TBC1D2B, AMIGO2, MYRF, JAM3,
TEX10, NBEA, HSPB8, CTSS, ELOVL4, NFASC, DCPH1, RTN2, TIPARP, FGF13, SFTPB, GULP1, MT1G, OPN3, NFATC1, TSPAN7, NPY1R, MT1E, PAN2, TGFB1, ITSN2, SLC34A2, NNMT, BEX1, GSPT2,
FOXO4, CALCOCO1, SECISBP2L, MET, KCNS3, SPINK1, PSAP, HMGN3, CHGB, NIT1, ADO, RRAS2, WNK1, CHRDL1, OLFML3, VAMP1, LY6E, TST, HBP1, PIEZO1, MFAP5, LPCAT1, WDR45, SLC35E2B, NMRK1,
TIMM17B, SNAP25, NXN, TLE4, SUSD4, C4BPA, TEX264, CD40, DAPK1, NCOR2, PIEZO2, PGRMC2, AKR1C2, RGS10, CSTF2T, SLCO4A1, CASP10, REEP1, MYC, LRP10, TPBG, OLFM1, PQBP1, C7, CXCL12,
SERPINA1, IFI27, BCOR, SASH1, SERPINA5, GSE1, CITED2, HTATIP2, NCOA2, NEFM, RHBDF1, DNAJA3, ASS1, SFTPD, SYT1, CDIPT, TSC22D1, CDH13, IL1R1, MMP2, CPT1A, NDUFB11, ARNT2, MMP7, ISG15,
KCNK3, ABHD4, ITPR3, SEC14L1, TSPAN13, IRF9, WDR13, LGALS3BP, RABAC1, SLC38A1, TRIM22, AKR1C1, PDGFC, GNAI1, HOPX, GCC2, FOLR1, ARHGAP29, NRIP1, SSPN, ADGRE5, MSLN, TNNC1, DOCK9, CHST12,
EEF1A2, CD8A, ADARB1, IFI6, SLC35G2, ATP8A1, CD55, FGFR1, SCAF4, TNNT1, SRGN, MT1F, HOXD1, QPCT, SLC38A2, TIMP1, CADPS2, AOPEP, STUB1, AKR1C3, ACSL1, NECTIN3, TIMM9, NME3, IRS1,
TPP1, SFTPA2, PPL, EIF1AY, ANXA4, PLEKHM1, AMOTL2, GRN, PPP1R16B, CDK19, MACF1, RNF103, DCN, MX1, ARMCX1, SCG5, ORC1, ACADVL, LRRC41, CFH, SELENOW, MAGED1, SPRY1, MT1M, CYBA,
GLI2, SUV39H1, P4HTM, LAMP5, VPS41, TMSB15A, ARHGEF3, CTSF, VAT1, GDF15, EHD3, NAPA, FBXL14, FNBP1, IL32, LAP3, NMNAT2, MGLL, MID1, DUSP5, HSD17B2, MN1, CTSA, FKBP1B, HOXC6,
CDC42EP3, SLC30A1, APOD, FIS1, ADH1B, SEL1L3, PTGIS, EGR2, IFI44L, NPTX2, CALHM2, DCLK1, TM9SF3, GPNMB, JCAD, SEZ6L2, AVPI1, ARHGEF10
